Organism: Homo sapiens
Source: Harmonizome dataset Tahoe Therapeutics Tahoe 100M Perturbation Atlas
Set type: drug perturbation
Association: gene-drug perturbation associations by differential expression of gene following drug perturbation
Measurement: gene expression by RNA-seq

Increased expression (100):
PDE4D, NAMPT, EFNA5, ASPH, CXCL8, PSD3, HSP90AB1, CDH11, PGK1, NRCAM, GBE1, TXNRD1, EPB41L3, ENO1, SPTBN1, NPM1, FNDC3B, BZW1, HNRNPA2B1, EEF1A1, MYOF, SOD2, GRAMD1B, TRIO, NALF1,
DYNC1H1, HNRNPU, PTMA, HSPA5, MGAT5, TM4SF1, ERRFI1, NEK7, CANX, HSP90AA1, FAM13A, DOCK4, MSN, OGA, TMSB4X, ZNF292, TNIP1, HSPA8, CENPF, LAMC1, USP9X, RTN4, PJA2, MATR3, ESYT2,
PUM2, TNPO1, SPAG9, BTAF1, AGFG1, PCBP3, NCKAP1, HNRNPA1, HIF1A, LDHA, CTNNA1, APP, DNAJC5, ACSL3, LIMCH1, EIF4A1, RPL3, ADAM17, TOP2A, PPFIBP1, PTPN12, PPP1R3C, NUP58, USP3, NCAM1,
KDM6A, SET, TNFAIP3, RNF145, BDNF, YWHAE, ANXA1, NAP1L1, FMNL2, AKT3, XPO1, MKI67, FLNB, BRWD3, NBAS, PCBP2, ANXA5, CDC73, DNER, TPM3, BIRC6, MXI1, CXCL1, MCL1, COL8A1

Decreased expression (100):
CD55, GAPDH, PITPNC1, PDLIM5, HERC4, VIM, HSP90B1, FN1, TMSB10, P4HB, TPT1, SLC38A2, ABL2, IGFBP3, RPLP1, DOCK5, ZC3HAV1, RPL35A, HLA-A, FNDC3A, FTL, EGR1, LAMA5, AGTPBP1, RPS6,
RTN1, SLC7A2, DHRSX, HLA-B, RPS19, CYP1B1, RPS8, RPL34, VCL, NTN4, NT5C2, RPL31, ASTN2, RPS27, SRGAP1, ADGRD1, P3H2, DST, RPS29, GDA, SMAD2, RPS13, OSMR, ARIH1, IL6,
PRKN, PHLDB2, EPHA4, FOXK1, DPP10, CHL1, MT2A, CUX1, TBCA, RPL37A, BPTF, PDE10A, ASH1L, EXT1, RAB31, ESM1, COL5A2, NABP1, NR4A1, HDAC4, WSB1, RPL9, RPLP2, TGFBI, NFX1,
RPL36, RPS11, RPL12, RPS23, ADARB2, PCNX4, RPL26, KIAA0825, CTNND2, LAMB1, PHLDA1, NR4A3, SAMD4A, TMEM144, SOX4, ITGB8, RPL28, INTS6, GNB1, COL4A5, CREM, RANBP17, LSAMP, GNAS, ZSWIM6

Gene set: Penfluridol_NCI-H460
Penfluridol perturbation in NCI-H460 cell line (Tahoe Therapeutics)
